CPC020 VCAP 6H-piperacillin-10.0
Homo sapiens, Enrichr library LINCS L1000 Chem Pert

Set type: genes differentially expressed after treatment with a drug or compound
Resource: https://clue.io/

Up-regulated or higher (20):
ACSBG1, ALDH6A1, AMZ2, BCL6, CASP2, CASP6, CDC42EP1, CDC45, CHRNA3, CPS1-IT1, ESR1, GAPDH, GYG2, KLK8, PGRMC1, PLS1, SLC35F6, SMARCA4, SPAG4, TMEM267

Down-regulated or lower (9):
- IDUA (alpha-L-iduronidase)
- INTS9 (integrator complex subunit 9)
- ITPR2 (inositol 1,4,5-trisphosphate receptor type 2)
- GPRASP3 (G protein-coupled receptor associated sorting protein family member 3)
- OR1D2 (olfactory receptor family 1 subfamily D member 2)
- ZSCAN32 (zinc finger and SCAN domain containing 32)
- RABEPK (Rab9 effector protein with kelch motifs)
- IFT122 (intraflagellar transport 122)
- ITPK1 (inositol-tetrakisphosphate 1-kinase)
